Gene set: Fenoprofen-52 mg/kg in Corn Oil-Rat-Kidney-0.25d
Species: Rattus norvegicus
Database: Enrichr library DrugMatrix
Set type: genes differentially expressed in rat or human cells and tissues after a compound
Resource: https://ntp.niehs.nih.gov/drugmatrix/

Up-regulated or higher (342):
Aadat, Abca2, Abhd17c, Acaa1b, Acads, Acox1, Acp5, Acsl1, Acsl3, Acsl4, Acsm2, Acta2, Add3, Adh1c, Adora3, Adtrp, Agxt2, Aif1, Akr1a1, Akr7a3, Alad, Aldh16a1, Amacr, Anpep, Apcs,
Apoe, Araf, Arf5, Atp5f1d, Atp5mc2, Atp5mf, Atp5po, Atp6ap2, Atp6v0b, Banf1, Bex3, Bles03, Bsg, Btbd2, C1qb, C1qbp, Ca2, Cad, Calb1, Calm3, Camk2n1, Canx, Capn15, Cd63, Cd74,
Cdc50a, Ces1c, Cfl1, Chmp6, Chpt1, Chst10, Cib1, Cideb, Cisd3, Clic4, Cltrn, Cmbl, Copb2, Cops6, Cotl1, Cox5a, Cox7b, Cpq, Cpt1a, Crat, Crtap, Crym, Ctss, Cubn, Cuta,
Cxxc5, Cyb5a, Cycs, Cyp2e1, Dao, Dapk1, Decr1, Defb1, Degs1, Dhrs3, Dio1, Dnpep, Dohh, Dpm2, Dpp7, Dusp2, Eci3, Eef2, Egf, Ehd1, Ehhadh, Eif2b4, Eif3h, Eif4g2, Enpep,
Ephx1, Eps8, Eps8l2, Espn, Ethe1, Ezr, Faap24, Fam20c, Fbp1, Fbxw5, Fh, Fkbp5, Fmo1, Fn3k, Fth1, Fuca1, G0s2, G6pc1, Gadd45a, Gal, Galnt11, Gatm, Gc, Gda, Gdi2,
Ggh, Glb1, Gldc, Glmp, Glod5, Glyatl2, Gprc5c, Gpx2, Gpx3, Grhpr, Grpel1, Gsr, Gsta2, Gsta3, Guk1, Haao, Hadh, Hand1, Herpud1, Hexa, Hmga2, Hmgn1, Hpcal1, Hrg, Hsd11b2,
Hspa5, Hspa8, Hspbap1, Iah1, Ibsp, Idh3g, Ifngr1, Igfbp3, Igsf11, Inhbe, Inmt, Inpp5f, Kcna2, Kcnt1, Kdelr1, Khk, Kiaa1191, Kifc1, Klk1b3, Pnp, Krt7, Lamp1, Lamtor1, Lamtor2, Lamtor4,
Ldhb, LOC103690178, LOC366772, Luc7l2, Manf, Mbd3, Mgat1, Mgat3, Mgp, Mgst1, Mif, Mlycd, Mmp2, Mpst, Mrfap1, Mrps25, Mrps9, Msrb1, Mtarc2, Myh9, Nat8f3, Ndrg1, Ndufa5, Ndufb10, Ndufb5,
Ndufb7, Neurl2, Nherf1, Nipsnap1, Nlgn2, Nlrp6, Nme2, Nptxr, Nrep, Odc1, Olfml1, Oxa1l, Pacsin2, Pbld1, Pck1, Pdk2, Pdzk1ip1, Pecr, Perp, Pex11a, Pgrmc1, Pklr, Plaat3, Plbd2, Plekhb2,
Pnpla2, Pold4, Popdc2, Ppcs, Ppp1cc, Ppp2ca, Ppp4r3a, Prcc, Prdx1, Prodh2, Prss8, Psma1, Psma4, Psmc1, Psph, Ptgds, PTHR1, Rab11b, Rab24, Rab3ip, Rbm8a, Rdh16, Ren, Retreg1, Retsat,
RGD1564906, RGD1565889, Rhcg, Rmdn3, Rnasek, Rnf5, Rpl10, Rpl23, Rpl29, Rpl32, Rps11, Rps20, Rraga, RT1-Da, Scn4a, Scnm1, Scp2, Sdf4, Selenop, Sephs1, Setd3, Sfrp2, Sgta, Slc22a1, Slc22a12,
Slc22a18, Slc22a5, Slc25a25, Slc25a3, Slc25a33, Slc25a45, Slc27a2, Slc29a3, Slc37a4, Slc3a1, Slc3a2, Slc48a1, Slc6a18, Slc6a8, Slc7a7, Smad5, Smpd1, Snrpel1, Sod1, Sparc, Spp2, Ssna1, Stard10, Stmn1, Sult1c2a,
Tacr1, Taf13, Tatdn2, Tbc1d14, Tent4b, Tff3, Tgm2, Thnsl2, Timm13, Tln1, Tmbim6, Tmcc2, Tmed9, Tmem50a, Tmem51, Tnf, Tns1, Tollip, Tpcn1, Tpt1, Trappc1, Tsc22d4, Tst, Ttc13, Txn1,
Ube2g2, Ugdh, Ugp2, Unc5a, Upb1, Vkorc1, Vnn1, Vps29, Vps51, Wdfy1, Wdr77, Xylb, Ybx1, Yipf1, Yme1l1, Ywhah, Zfp469

Down-regulated or lower (258):
Rpl39, Rbis, Cdc42, Srsf5, Rps17, Pmpca, Plcg1, Cstb, Timm10, Abhd14a, Tln2, Septin4, Manbal, Rab29, Spon1, Acss2, Pgk1, Mrpl32, Tm9sf2, Atp1b1, Brk1, Plpbp, Glul, Mrpl15, Cul3,
Tspan12, Mrpl9, Rfk, Mrps35, Tcf4, Hk1, Cggbp1, Atp5mc3, Epcam, Nt5e, Ahcy, Hnrnpm, Rps19, Erlin1, Abi1, Ppp1r1a, Anxa5, S100a16, Slc7a12, C18h18orf32, Ghdc, Vamp4, Ppp2cb, Ankrd10, Gbe1,
Sert1, Ciao2b, Secisbp2l, Sertad1, Uso1, Psmd2, Zfp36l1, Hspa4, Rps15, Cnn3, Abcb10, Zc3h15-ps3, Selenof, Clcnka, Ip6k1, Rpl6, Kank1, Ndufs2, Rbbp7, Atp5f1c, Arid2, Tspan3, Prelid1, Slc35b3, Aifm1,
Fat1, Uba2, Krcc1, Ammecr1l, Tceal8, Ctsh, Marcks, Gclc, Umod, Atp6v1c1, Ltap1, Pdia3, Psmd12, Cltc, Sdhb, Abhd8, Snw1, Dus1l, Arl6ip5, Wdr13, Cpt1b, Plod2, Ddx6, Cryz, LOC690109,
Rbpms2, Ndufv2, Churc1, Tcp1, Bkgd, Trappc6a, Rps8, Itgb1, Hbs1l, Eif5, Sostdc1, RGD1561181, Appbp2, Snrnp27, Cisd1, Auh, Serbp1, Pgap6, Rtl8a, Hao2, Gnb1, Isyna1, Lrpap1, Sar1b, Sumo3,
Anxa1, HIAT1, Pfdn5, Eef1b2, Skap2, Gucy1b2, C13h1orf116, Mrps33, Tsen34, Ubl3, Hdip1, Mdh1, LOC494529, Tjp1, C17h6orf62-ps1, Map4k3, Txndc12, Fst, Smad4, Aldh3a2, Bzw2, Atp5f1a, Cdo1, Slc25a10, Cyp4a8,
Adss2, Katnbl1, Aldh6a1, Serpini2, Swi5, Sypl1, Dlat, Txnip, Ankrd13c, Mpc1, Tmed7, Dpp4, Actl6a, Pacc1, Spp1, Ndufb8, Rpp14, Mat2b, Nudt4, Srrm2, Irf2bpl, Hspe1, Ppfibp1, Igfbp5, Cdh1,
Mogs, Stmp1, Uqcrc2, Sccpdh, Pgp, Pyroxd2, Slc25a4, Selenoh, Tgoln2, Psme1, Fmo3, Pabir1, Podxl, Itm2c, Rab11fip5, Ybx3, Slco1a8, Chchd3, Cnot10, Dst, Atp6v1h, Sdcbp, Pts, Tmlhe, S100a4,
Klc1, Nnt, Ankmy2, Rab6a, Flna, Etnk1, Vdac2, Slc38a2, Pcbp1, Bdh2, Cxcl12, Pccb, Btbd1, Eif3g, Phb2, Tceal9, Ythdf3, Ppp1cb, Asic3, Cops4, Uqcrh, Park7, Ran, Rnf130, Vegfa,
Sfr1, Nfe2l2, Snx3, Mrps23, Pdcd6ip, Amfr, Dync1li2, Acy1, Serp1, Slc25a52, Use1, Prph, Cryab, Pqbp1, Nid2, Gabarap, H1f0, Pcca, Rpsa, Slc4a4, Rbbp6, Cdkn1c, Gstp1, Hnrnpk, Dcn,
Akr1b1, Ppp3r1, Dlg1, Chmp5, Cdk11bl1, Arl2bp, Mcrip2, Mrps5
